# LJP008 PC3 24H-CGP-60474-10

Organism: Homo sapiens
Source: Enrichr library LINCS L1000 Chem Pert
Set type: genes differentially expressed after treatment with a drug or compound
Resource: https://clue.io/

Up-regulated or higher (120):
- GOLGA8A (golgin A8 family member A)
- ISYNA1 (inositol-3-phosphate synthase 1)
- GRN (granulin precursor)
- CDH6 (cadherin 6)
- CALD1 (caldesmon 1)
- FOLR1 (folate receptor alpha)
- TMSB15A (thymosin beta 15A)
- BHLHE41 (basic helix-loop-helix family member e41)
- EPB41L3 (erythrocyte membrane protein band 4.1 like 3)
- COL5A2 (collagen type V alpha 2 chain)
- RTN1 (reticulon 1)
- ZSCAN18 (zinc finger and SCAN domain containing 18)
- PLS3 (plastin 3)
- HLA-DPB1 (major histocompatibility complex, class II, DP beta 1)
- VTCN1 (V-set domain containing T cell activation inhibitor 1)
- ETS1 (ETS proto-oncogene 1, transcription factor)
- SERPINA1 (serpin family A member 1)
- NAPA (NSF attachment protein alpha)
- SRPRA (SRP receptor subunit alpha)
- COBLL1 (cordon-bleu WH2 repeat protein like 1)
- SPON1 (spondin 1)
- GNS (glucosamine (N-acetyl)-6-sulfatase)
- KCNJ2 (potassium inwardly rectifying channel subfamily J member 2)
- MCL1 (MCL1 apoptosis regulator, BCL2 family member)
- IKZF1 (IKAROS family zinc finger 1)
- ENPP1 (ectonucleotide pyrophosphatase/phosphodiesterase 1)
- ADH1B (alcohol dehydrogenase 1B (class I), beta polypeptide)
- NR1D2 (nuclear receptor subfamily 1 group D member 2)
- RELN (reelin)
- HLA-DQA1 (major histocompatibility complex, class II, DQ alpha 1)
- IL1R1 (interleukin 1 receptor type 1)
- STC1 (stanniocalcin 1)
- RPS5 (ribosomal protein S5)
- ALDOA (aldolase, fructose-bisphosphate A)
- LSR (lipolysis stimulated lipoprotein receptor)
- TRA2A (transformer 2 alpha homolog)
- PECR (peroxisomal trans-2-enoyl-CoA reductase)
- CDC42 (cell division cycle 42)
- EIF5A (eukaryotic translation initiation factor 5A)
- PTGS1 (prostaglandin-endoperoxide synthase 1)
- IFITM1 (interferon induced transmembrane protein 1)
- SDC2 (syndecan 2)
- PLD3 (phospholipase D family member 3)
- POLR2E (RNA polymerase II, I and III subunit E)
- BBLN (bublin coiled coil protein)
- TNFSF10 (TNF superfamily member 10)
- AGA (aspartylglucosaminidase)
- FOSB (FosB proto-oncogene, AP-1 transcription factor subunit)
- CCN2 (cellular communication network factor 2)
- TYROBP (transmembrane immune signaling adaptor TYROBP)
- NR1H2 (nuclear receptor subfamily 1 group H member 2)
- LOX (lysyl oxidase)
- EPCAM (epithelial cell adhesion molecule)
- NRCAM (neuronal cell adhesion molecule)
- JUND (JunD proto-oncogene, AP-1 transcription factor subunit)
- PECAM1 (platelet and endothelial cell adhesion molecule 1)
- ZNF331 (zinc finger protein 331)
- DMTF1 (cyclin D binding myb like transcription factor 1)
- XAF1 (XIAP associated factor 1)
- TBC1D9 (TBC1 domain family member 9)
- TXNIP (thioredoxin interacting protein)
- CLU (clusterin)
- LAMP3 (lysosome associated membrane protein 3)
- RAB11FIP1 (RAB11 family interacting protein 1)
- DKK3 (dickkopf Wnt signaling pathway inhibitor 3)
- LRPAP1 (LDL receptor related protein associated protein 1)
- OS9 (OS9 endoplasmic reticulum lectin)
- MYCL (MYCL proto-oncogene, bHLH transcription factor)
- TUSC3 (tumor suppressor candidate 3)
- BBX (BBX high mobility group box domain containing)
- DIXDC1 (DIX domain containing 1)
- MXI1 (MAX interactor 1, dimerization protein)
- WSB1 (WD repeat and SOCS box containing 1)
- PGGHG (protein-glucosylgalactosylhydroxylysine glucosidase)
- CADM1 (cell adhesion molecule 1)
- GPX3 (glutathione peroxidase 3)
- SHC1 (SHC adaptor protein 1)
- SERPING1 (serpin family G member 1)
- GUCY1A1 (guanylate cyclase 1 soluble subunit alpha 1)
- NUCB1 (nucleobindin 1)
- ACP5 (acid phosphatase 5, tartrate resistant)
- SNX10 (sorting nexin 10)
- NUPR1 (nuclear protein 1, transcriptional regulator)
- FHL1 (four and a half LIM domains 1)
- SCARB2 (scavenger receptor class B member 2)
- ENPEP (glutamyl aminopeptidase)
- CTSO (cathepsin O)
- MLF2 (myeloid leukemia factor 2)
- LOC339290
- RSAD2 (radical S-adenosyl methionine domain containing 2)
- OGFOD3 (2-oxoglutarate and iron dependent oxygenase domain containing 3)
- IL6R (interleukin 6 receptor)
- MAN2B1 (mannosidase alpha class 2B member 1)
- CXADR (CXADR cell adhesion molecule)
- ATP2B1 (ATPase plasma membrane Ca2+ transporting 1)
- NR4A2 (nuclear receptor subfamily 4 group A member 2)
- KLF9 (KLF transcription factor 9)
- IDS (iduronate 2-sulfatase)
- RGS5 (regulator of G protein signaling 5)
- RETREG1 (reticulophagy regulator 1)
- PDK4 (pyruvate dehydrogenase kinase 4)
- ANOS1 (anosmin 1)
- HLA-C (major histocompatibility complex, class I, C)
- PRKAR2B (protein kinase cAMP-dependent type II regulatory subunit beta)
- KCNS3 (potassium voltage-gated channel modifier subfamily S member 3)
- VEGFA (vascular endothelial growth factor A)
- POLR2I (RNA polymerase II subunit I)
- TMEM47 (transmembrane protein 47)
- PSENEN (presenilin enhancer, gamma-secretase subunit)
- H1-2 (H1.2 linker histone, cluster member)
- QPCT (glutaminyl-peptide cyclotransferase)
- FMO3 (flavin containing dimethylaniline monoxygenase 3)
- GUCY1B1 (guanylate cyclase 1 soluble subunit beta 1)
- GAB2 (GRB2 associated binding protein 2)
- RHOQ (ras homolog family member Q)
- GPNMB (glycoprotein nmb)
- GATAD1 (GATA zinc finger domain containing 1)
- PSPH (phosphoserine phosphatase)
- FRY (FRY microtubule binding protein)
- MAOA (monoamine oxidase A)

Down-regulated or lower (121):
GPX2, HSPH1, PCLAF, TUBB3, PACSIN3, LDLR, TCN1, SLC2A1, EFEMP1, ITGA6, CSNK2A1, PHLDA1, MKI67, TOB1, DEFB1, ALDOB, SOX4, ADORA2B, ZFP36L2, FOSL1, TXNRD1, EPHA3, AOC1, SRGN, CX3CR1,
OPN3, TXLNA, NOP56, STIP1, GINS1, TFAP2C, SDC4, G3BP1, TGFBR2, FABP5, CD24, DUSP4, MELK, ZFP36L1, PPOX, CDK1, PUF60, GPSM2, SERPINB5, SFN, CCNB2, XPO7, PNP, DUSP7, BAG3,
AKR1B10, PTX3, DLGAP5, DUSP6, S100A8, PCNA, SPRY2, RAE1, SLC7A11, PI3, MRPL18, NQO1, SLC35F2, ISLR, CLTC, NUP62, SPRR1B, VCAN, MKNK2, CDC20, S100P, ALDH3A1, XIST, TYMS, ADO,
HOXB7, HOXA10, HP, KRT81, ATMIN, ZNF185, MARCKS, RNMT, GDF15, TM4SF1, TIMM9, DKK1, POLE2, PDGFRA, CDC25B, SLC16A3, S100A9, NT5E, DCN, YTHDF1, UBE2C, KRT23, PLIN2, HSPA1A, PANK2,
ITPKB, KIF14, MUC5B, RGS2, AURKA, SOX9, S100A7, EPHA2, SNRPB2, BASP1, FERMT1, CEACAM5, SEC23B, PMM2, CSE1L, TACSTD2, DNAJB1, KRT6B, TLE1, ATP1B1, SPINK1
